Combinatorial Cloud Uncovers Synergy GSE94783 2
Homo sapiens, Enrichr library RNAseq Automatic GEO Signatures Human

Study: GSE94783
Set type: genes differentially expressed between conditions of a GEO RNA-seq study

Up-regulated or higher (250):
RP11-2C24.9, SRSF5, COL7A1, MTRNR2L11, CXCL2, HNRNPDL, NR1D2, TNFSF15, MT-ND4, POM121B, VAMP2, ZNF844, BRPF3, SRGAP3, KLF7, RP11-298I3.5, KLK3, BEST1, POLR2A, ZBED10P, NR1D1, ZNF335, MATCAP1, MT-ATP6, PLEKHG4,
MYO15B, ZNF441, PABPC1L, GTF2IP13, RP11-452D2.2, BAGE2, OR51E1, ADRA1A, MT-ND1, AC008565.1, HMGCS1, SLC7A1, MT-ND5, COL12A1, CRTC3, MED12, BICD1, CICP14, ABCC4, VEGFA, PLXNB1, PILRB, MTND2P28, MTRNR2L10, SYNGAP1,
STARD4, MTATP6P1, PIGR, CDH8, STAG3L5P, RP5-850E9.3, KRT6B, TRIM66, HMGN2P3, ZBTB45P1, DZIP3, RP11-449H3.3, DNHD1, PIEZO1, SARM1, FADS1, OR2A9P, FBXW8, FDX1P1, PHKA1P1, PLA2G4B, SPMAP2, GAGE13, ZNF559-ZNF177, CLCN4,
ZNF532, RP11-616K22.1, NPIPB3, LDLR, DSP, PHYKPL, SLC29A2, BBS1, RPL9P15, DLG4, PRR36, ARPC4-TTLL3, SREBF2, SRGAP2D, PAQR6, SH3BP5, RIMKLB, MTRNR2L12, CH507-9B2.1, AL136097.1, PRKXP1, BLOC1S5-TXNDC5, RP11-235E17.2, NAV1, TBC1D3I,
TSPY8, THRAP3, DCDC2B, TVP23C-CDRT4, MT-ND2, EWSR1, FASN, TNFRSF19, SCD, NEK8, KCNMA1, NBPF1, BIVM-ERCC5, CICP27, RAD51L3-RFFL, MEF2B, CPS1, H1-0, THBS1, RP11-949J7.8, STC1, CFB, FADS2, ARHGEF10, SYNE2,
TRPM8, ULBP1, XYLB, NUP210, ARHGAP30, ADM2, TSC2, AC241377.1, AC240274.1, PCDHGA4, RP13-1032I1.10, EIF2S2P4, RNF157, GTF2IP12, MBD6, STXBP1, CDK3, MTRNR2L6, CDH26, APLN, RASA3, TTC39B, CTAGE9, BLTP3A, KLKP1,
R3HDM2, ALDH1A3, DDX12P, CYP4F62P, IFT70A, ZBED3, C1QTNF3-AMACR, SEMA3C, IVNS1ABP, PPP1R14BP3, MT-CO3, DNAH5, RP11-206L10.2, SMG1P1, MT-ATP8, PLXNA3, SLFN5, SDCBP2, MICAL2, RP5-1022E24.6, MT-ND6, TM4SF19-DYNLT2B, HERC2P8, CREB3L2, ABC14-864958H18.2,
MT-ND4L, SP4, MSTO2P, DTX3, STEAP3, FSD1L, TUBB2B, MT-CO1, TMPRSS2, KIAA1217, RP11-529K1.3, COX6A1P2, RPSAP4, APOE, RNASE10, TNFAIP3, CYP1A1, LENG8, TRIM74, RP11-124L9.1, PLIN4, PRPF39, MTRNR2L8, EIF4A2, RIMKLBP2,
PER3, CXCL8, PHC1P1, NPHP3, CARS1, SRRM2, BX255923.2, ADAM7, MT-CO2, AC004057.1, MTRNR2L1, CFAP54, PGAM2, REPS2, DHCR7, AL034550.1, MT-CYB, LOC102724560, CEP290, RGL4, GPCPD1, LSM12P1, ZSCAN31, HK2, SEC24D,
NDRG1, MAP1B, BHLHE40, SYN2, RP11-146B14.1, AURKAP1, INSIG1, NISCH, ZNF322P1, C8orf44-SGK3, MTRNR2L4, STC2, CCL20, LRRC27, WDR35, RP11-514P8.6, PNKP, CLUHP3, DGKH, GPR158, ZC3H12C, ALS2CL, RP11-96O20.4, SLC1A1, KLK2

Down-regulated or lower (250):
MCAT, CCAR1, EBNA1BP2, COX7A2, B2M, MRPL18, ID3, URGCP-MRPS24, TUBD1, CNOT11, CDR2L, GTF3C6, INTS8, TSN, SAMD11, ARL3, MICOS13, MRPS23, MCCC1, CHORDC1, PYURF, RBM34, CHKB-CPT1B, ARL8B, SNRPB,
PSMC2, CTDP1, PTPRCAP, CAT, TUSC2, BMS1P7, TMEM243, CTD-2192J16.24, GET4, SERPINI1, VDAC1, MRPS28, ZNF326, POC1B-GALNT4, AMIGO3, MGST2, SAFB, TP53I3, TSFM, NT5C3A, FAM43A, AC006153.3, DUSP23, RNASEK-C17orf49, DNAJB6,
RPS19BP1, FRAT2, RTRAF, TARS3, JMJD6, FUCA1, RAMP1, CBX8, ECI1, SCCPDH, NQO1, UBE2SP2, DNAJB1, TEN1-CDK3, METTL2B, ARG2, CNEP1R1, MICU2, PCNA, APOBEC3B, TCP1, AP000936.1, RBM3, XXBAC-BPG32J3.22, AC018738.2,
MTHFS, SPDYE3, COXFA4, DOLK, SRI, RP11-831H9.11, MPC2, SELENOO, MUM1, KIFBP, SRXN1, HSPA8P8, NXN, AC104534.3, MCU, FAM110A, CCT6A, NKIRAS1, TSTD1, LRRC24, AHSA1, AP000275.65, PMPCA, MRPL53, FASTKD5,
C18orf32, HSPA1B, ATP6V1D, RP11-466H18.1, H4C11, MARCHF5, DSTNP2, MIF, KHDC4, SDC1, REX1BD, CTD-2192J16.17, PHYH, DNAJA1, RP11-1415C14.3, RP11-371A22.1, ZNF385A, DNAJC25-GNG10, MRPL33, RP11-756P10.3, TRMT10C, RHOB, GALNT3, PTGR1, H3P6,
AL513523.2, TFB2M, RMDN1, GATC, TIMMDC1, HSPH1, AC008072.1, GP1BB, ATP5F1C, AC107983.4, HNRNPM, AC136289.1, LRRC69, FAR2P4, AL022067.1, HSPA8, TOMM6, EMC8, UBE2N, MZT2B, SRGAP2C, PRAME, MRPL55, CDKN1A, RP11-20O24.4,
CACYBP, HOXB13, H2AX, MPZL1, PLEKHA3P1, CAPN10, CCT4, AL513523.1, COA6, ETFDH, PBK, OR2A20P, SAXO6, PSMD12, SPSB3, FTL, CDK5, LRFN1, AURKAIP1, SSTR5, CCNE1, RP11-834C11.12, UBE2L3, NDUFS7, DEDD2,
HAUS3, TNFRSF18, GTF2IP4, HMGN3, ID1, SUGT1P1, TM2D2, GAGE2A, CAPN15, MRPL9, RPL3P4, RBM4, RP11-176H8.1, CCNB2, RP11-34P13.15, NDUFV2, HSP90AA1, ATP5MJ, GRTP1, NDUFC2, H3P16, DECR1, H2AJ, ST3GAL2, HMGN2P5,
SUB1, KBTBD3, MRPL23, UQCC5, ALAS1, RP11-162P23.2, UGP2, ZNG1E, TXNRD2, DDX19A, MRPS31, PTGES3, RPL15P3, NFS1, STIP1, ACADS, RP11-540D14.8, CDRT4, NDFIP1, DYNLL1, CKS2, RNF145, CCDC117, RP11-77H9.1, CTD-2319I12.10,
GNB1L, RP11-350O14.18, AC243587.1, RBBP8NL, TRAPPC4, H1-2, TPMT, DDIT4L, CTC-435M10.3, PPID, COX6A1, DSTN, SESN1, ALKBH1, UBE2D3, IMMP1L, RP11-903H12.5, EEF1E1, GTF2H2, POMP, TSC22D4, TM7SF2, SCO2, RP11-73M18.2, LOC102724594
